Organism: Homo sapiens
Source: Harmonizome dataset LINCS L1000 CMAP Signatures of Differentially Expressed Genes for Small Molecules
Set type: small molecule perturbation
Association: gene-small molecule associations by differential expression of gene following small molecule perturbation
Measurement: gene expression by L1000 assay

Increased expression (53):
- 1060P11.3
- A2M (alpha-2-macroglobulin)
- ALOX5AP (arachidonate 5-lipoxygenase activating protein)
- ANGPTL2 (angiopoietin like 2)
- AQP1 (aquaporin 1 (Colton blood group))
- ASPN (asporin)
- BGN (biglycan)
- CA2 (carbonic anhydrase 2)
- CA4 (carbonic anhydrase 4)
- CD74 (CD74 molecule)
- CD93 (CD93 molecule)
- CDC50B (cell division cycle 50 P4-ATPase accessory subunit B)
- CEACAM7 (CEA cell adhesion molecule 7)
- COL1A2 (collagen type I alpha 2 chain)
- COL3A1 (collagen type III alpha 1 chain)
- COL5A2 (collagen type V alpha 2 chain)
- CTSK (cathepsin K)
- CXCL10 (C-X-C motif chemokine ligand 10)
- DCN (decorin)
- DKK3 (dickkopf Wnt signaling pathway inhibitor 3)
- FAM107A (family with sequence similarity 107 member A)
- FAP (fibroblast activation protein alpha)
- FEZ1 (fasciculation and elongation protein zeta 1)
- FHL1 (four and a half LIM domains 1)
- GPNMB (glycoprotein nmb)
- GREM1 (gremlin 1, DAN family BMP antagonist)
- IFNAR1 (interferon alpha and beta receptor subunit 1)
- IGHD (immunoglobulin heavy constant delta)
- IGHM (immunoglobulin heavy constant mu)
- IL13RA1 (interleukin 13 receptor subunit alpha 1)
- LDOC1 (LDOC1 regulator of NFKB signaling)
- LUM (lumican)
- MEF2C (myocyte enhancer factor 2C)
- MICAL2 (microtubule associated monooxygenase, calponin and LIM domain containing 2)
- MKNK1 (MAPK interacting serine/threonine kinase 1)
- MSMB (microseminoprotein beta)
- MT1E (metallothionein 1E)
- MT1F (metallothionein 1F)
- MT1G (metallothionein 1G)
- MT1X (metallothionein 1X)
- MXRA5 (matrix remodeling associated 5)
- MZB1 (marginal zone B and B1 cell specific protein)
- NREP (neuronal regeneration related protein)
- POSTN (periostin)
- PXDN (peroxidasin)
- RCBTB2 (RCC1 and BTB domain containing protein 2)
- RFTN1 (raftlin, lipid raft linker 1)
- SERPINF1 (serpin family F member 1)
- SULF1 (sulfatase 1)
- TFAP2A (transcription factor AP-2 alpha)
- THBS2 (thrombospondin 2)
- TNNT1 (troponin T1, slow skeletal type)
- XPO7 (exportin 7)

Decreased expression (23):
SRSF6, MARCKS, CLU, RBMS1, TSC22D1, EPB41L2, ABCC3, FOLR1, TAC1, SLPI, NUP98, ADGRG2, DUSP5, VCAM1, TM4SF1, ITPR3, ARL6IP5, GALNT11, UBE2S, PROM1, PLAAT3, LY75, AKR1B10

Gene list: BRD-A63646118_Fumonisin B1_SW948_6.0_h_151.2_um
